Organism: Homo sapiens
Source: Harmonizome dataset CMAP Signatures of Differentially Expressed Genes for Small Molecules
Set type: small molecule perturbation
Association: gene-small molecule associations by differential expression of gene following small molecule perturbation
Measurement: gene expression by microarray

Increased expression (97):
RALGAPB, CHD1L, RUNX1T1, OCRL, ABHD3, RUSF1, IFNA17, TERT, PDZD7, TRMT61A, RRP12, ARVCF, CPNE7, YWHAH-AS1, LDHC, CYBRD1, NPEPL1, KLF6, ACAN, MAPK1, SENP3, NTRK3, LAMP5, SPDEF, CLTCL1,
ZSCAN26, REC8, TRABD, LILRB1, CBL, PPP4R3A, ZNF224, ZNRD2, SRGN, CORO7, PICALM, PDE1C, ARHGEF10, NR1D2, PLS1, LTB4R, DDX3X, ERCC8, ARL4C, VAMP2, NUDT6, MC2R, RUNX1, PPP1R7, ARL1,
SMC4, CDV3, PTDSS2, PIDD1, MCL1, RNF144A, WNT10B, IRAK3, ADISSP, LTB, PSMD11, CUBN, LENEP, SULT1B1, SH3BP2, H2AC14, SYMPK, MED13L, TCF7L2, ATP2C1, GOLM1, CITED2, P2RX1, RUNDC3A, CTRC,
ELMO2, DRD2, THRB, KLK8, FAM3A, INHA, OR2C1, SMO, MPP2, MED20, CDC42BPA, ANP32A, YJU2, HP1BP3, GABPB1-IT1, CDADC1, MVK, KLHL18, BCR, FCAR, TNFRSF21, NAB2

Decreased expression (99):
- ABCD3 (ATP binding cassette subfamily D member 3)
- ADRB2 (adrenoceptor beta 2)
- AP1B1 (adaptor related protein complex 1 subunit beta 1)
- APEX2 (apurinic/apyrimidinic endodeoxyribonuclease 2)
- AZI2 (5-azacytidine induced 2)
- BAHD1 (bromo adjacent homology domain containing 1)
- C11orf68 (chromosome 11 open reading frame 68)
- C1GALT1 (core 1 synthase, glycoprotein-N-acetylgalactosamine 3-beta-galactosyltransferase 1)
- C6orf47 (chromosome 6 open reading frame 47)
- CD302 (CD302 molecule)
- CDCA8 (cell division cycle associated 8)
- CHRNB2 (cholinergic receptor nicotinic beta 2 subunit)
- CLEC16A (C-type lectin domain containing 16A)
- CNP (2',3'-cyclic nucleotide 3' phosphodiesterase)
- COMMD8 (COMM domain containing 8)
- CPOX (coproporphyrinogen oxidase)
- CSGALNACT2 (chondroitin sulfate N-acetylgalactosaminyltransferase 2)
- CTBS (chitobiase)
- DCP2 (decapping mRNA 2)
- DENND4A (DENN domain containing 4A)
- DMTF1 (cyclin D binding myb like transcription factor 1)
- DPF3 (double PHD fingers 3)
- DPYD (dihydropyrimidine dehydrogenase)
- EEF1AKMT3 (EEF1A lysine methyltransferase 3)
- EMD (emerin)
- EPM2AIP1 (EPM2A interacting protein 1)
- ERBIN (erbb2 interacting protein)
- FAAP24 (FA core complex associated protein 24)
- FHL3 (four and a half LIM domains 3)
- FTH1P5 (ferritin heavy chain 1 pseudogene 5)
- FTO (FTO alpha-ketoglutarate dependent dioxygenase)
- FUCA1 (alpha-L-fucosidase 1)
- GDI1 (GDP dissociation inhibitor 1)
- GIMAP6 (GTPase, IMAP family member 6)
- GMCL1 (germ cell-less 1, spermatogenesis associated)
- GTF2IRD1 (GTF2I repeat domain containing 1)
- GUSBP3 (GUSB pseudogene 3)
- HACD2 (3-hydroxyacyl-CoA dehydratase 2)
- HIRA (histone cell cycle regulator)
- IL2RG (interleukin 2 receptor subunit gamma)
- IL4R (interleukin 4 receptor)
- KCNS1 (potassium voltage-gated channel modifier subfamily S member 1)
- KIF3B (kinesin family member 3B)
- KRCC1 (lysine rich coiled-coil 1)
- KRT38 (keratin 38)
- LEMD3 (LEM domain containing 3)
- LSP1 (lymphocyte specific protein 1)
- LZTR1 (leucine zipper like post translational regulator 1)
- MAML1 (mastermind like transcriptional coactivator 1)
- MARCKSL1 (MARCKS like 1)
- MCTP1 (multiple C2 and transmembrane domain containing 1)
- MEPCE (methylphosphate capping enzyme)
- METTL18 (methyltransferase 18, RPL3 N3(tau)-histidine)
- MFHAS1 (multifunctional ROCO family signaling regulator 1)
- NACA4P (NACA family member 4, pseudogene)
- NFE2L2 (NFE2 like bZIP transcription factor 2)
- OAT (ornithine aminotransferase)
- PAF1 (PAF1 component of Paf1/RNA polymerase II complex)
- PAN2 (poly(A) specific ribonuclease subunit PAN2)
- PAQR3 (progestin and adipoQ receptor family member 3)
- PDXDC1 (pyridoxal dependent decarboxylase domain containing 1)
- PEX12 (peroxisomal biogenesis factor 12)
- PEX26 (peroxisomal biogenesis factor 26)
- PIK3C2B (phosphatidylinositol-4-phosphate 3-kinase catalytic subunit type 2 beta)
- PPIP5K2 (diphosphoinositol pentakisphosphate kinase 2)
- PPP2R5E (protein phosphatase 2 regulatory subunit B'epsilon)
- RAP1A (RAP1A, member of RAS oncogene family)
- RCBTB2 (RCC1 and BTB domain containing protein 2)
- RLIG1 (RNA 5'-phosphate and 3'-OH ligase 1)
- RPRD1A (regulation of nuclear pre-mRNA domain containing 1A)
- RSBN1 (round spermatid basic protein 1)
- SDAD1 (SDA1 domain containing 1)
- SHCBP1 (SHC binding and spindle associated 1)
- SLC12A7 (solute carrier family 12 member 7)
- SLC8B1 (solute carrier family 8 member B1)
- SNX6 (sorting nexin 6)
- THAP1 (THAP domain containing 1)
- TM7SF3 (transmembrane 7 superfamily member 3)
- TMEM135 (transmembrane protein 135)
- TMEM14A (transmembrane protein 14A)
- TMEM183A (transmembrane protein 183A)
- TRHDE (thyrotropin releasing hormone degrading enzyme)
- TRIM8 (tripartite motif containing 8)
- TSC1 (TSC complex subunit 1)
- TSEN34 (tRNA splicing endonuclease subunit 34)
- TSPAN32 (tetraspanin 32)
- TVP23B (trans-golgi network vesicle protein 23 homolog B)
- TYW2 (tRNA wybutosine-synthesizing protein 2)
- UBA2 (ubiquitin like modifier activating enzyme 2)
- UNKL (unk like zinc finger)
- USB1 (U6 snRNA biogenesis phosphodiesterase 1)
- USP6 (ubiquitin specific peptidase 6)
- VASP (vasodilator stimulated phosphoprotein)
- WDR82 (WD repeat domain 82)
- YIPF3 (Yip1 domain family member 3)
- ZDHHC13 (zDHHC palmitoyltransferase 13)
- ZNF14 (zinc finger protein 14)
- ZNF282 (zinc finger protein 282)
- ZNF586 (zinc finger protein 586)

Set: edrophonium chloride-2019
